CRCGN015_HEPG2_48H:K13
Homo sapiens, Harmonizome dataset Carcinogenome Chemical Perturbation Carcinogenicity Signatures

aspirin 99.3 um perturbation at 48 h in HEPG2 (Carcinogenome)

Set type: small molecule perturbation
Association: gene-small molecule perturbation associations by differential expression of gene following small molecule perturbation
Measurement: gene expression by L1000 assay

Increased expression (4):
- EPN2 (epsin 2)
- CEBPD (CCAAT enhancer binding protein delta)
- TIMM17B (translocase of inner mitochondrial membrane 17B)
- NOL3 (nucleolar protein 3)

Decreased expression (7):
- PSMD10 (proteasome 26S subunit, non-ATPase 10)
- EIF5 (eukaryotic translation initiation factor 5)
- HIF1A (hypoxia inducible factor 1 subunit alpha)
- AURKB (aurora kinase B)
- ATG4A (autophagy related 4A cysteine peptidase)
- PPIC (peptidylprolyl isomerase C)
- ALDH1A1 (aldehyde dehydrogenase 1 family member A1)
